# gabapentin-3472

Organism: Homo sapiens
Source: Harmonizome dataset CMAP Signatures of Differentially Expressed Genes for Small Molecules
Set type: small molecule perturbation
Association: gene-small molecule associations by differential expression of gene following small molecule perturbation
Measurement: gene expression by microarray

Increased expression (98):
- A4GALT (alpha 1,4-galactosyltransferase (P1PK blood group))
- ABCB9 (ATP binding cassette subfamily B member 9)
- ADAP2 (ArfGAP with dual PH domains 2)
- AHCYL1 (adenosylhomocysteinase like 1)
- ANXA2P3 (annexin A2 pseudogene 3)
- APAF1 (apoptotic peptidase activating factor 1)
- APPBP2 (amyloid beta precursor protein binding protein 2)
- ARAP1 (ArfGAP with RhoGAP domain, ankyrin repeat and PH domain 1)
- ARHGEF4 (Rho guanine nucleotide exchange factor 4)
- ARPIN (actin related protein 2/3 complex inhibitor)
- ATM (ATM serine/threonine kinase)
- ATXN7L3B (ataxin 7 like 3B)
- AUTS2 (activator of transcription and developmental regulator AUTS2)
- C1QTNF3 (C1q and TNF related 3)
- CALCOCO1 (calcium binding and coiled-coil domain 1)
- CALM1 (calmodulin 1)
- CAMK2G (calcium/calmodulin dependent protein kinase II gamma)
- CASP2 (caspase 2)
- CCDC186 (coiled-coil domain containing 186)
- CFLAR (CASP8 and FADD like apoptosis regulator)
- CKMT2 (creatine kinase, mitochondrial 2)
- CLN8 (CLN8 transmembrane ER and ERGIC protein)
- COL1A1 (collagen type I alpha 1 chain)
- DAPP1 (dual adaptor of phosphotyrosine and 3-phosphoinositides 1)
- DDR1-DT (DDR1 divergent transcript)
- DFFB (DNA fragmentation factor subunit beta)
- DPYS (dihydropyrimidinase)
- DSC3 (desmocollin 3)
- EGFR (epidermal growth factor receptor)
- ELP6 (elongator acetyltransferase complex subunit 6)
- ENTPD4 (ectonucleoside triphosphate diphosphohydrolase 4)
- EPOR (erythropoietin receptor)
- ETAA1 (ETAA1 activator of ATR kinase)
- FOXG1 (forkhead box G1)
- FSCN1 (fascin actin-bundling protein 1)
- FUT4 (fucosyltransferase 4)
- GINS4 (GINS complex subunit 4)
- GNL3L (G protein nucleolar 3 like)
- GPR153 (G protein-coupled receptor 153)
- GUSBP3 (GUSB pseudogene 3)
- HERC3 (HECT and RLD domain containing E3 ubiquitin protein ligase 3)
- HFE (homeostatic iron regulator)
- IFIT1 (interferon induced protein with tetratricopeptide repeats 1)
- IGFBP5 (insulin like growth factor binding protein 5)
- IL6ST (interleukin 6 cytokine family signal transducer)
- IQCC (IQ motif containing C)
- KAZN (kazrin, periplakin interacting protein)
- KLHL25 (kelch like family member 25)
- LMO4 (LIM domain only 4)
- LRCH1 (leucine rich repeats and calponin homology domain containing 1)
- LRRC37A3 (leucine rich repeat containing 37 member A3)
- MED18 (mediator complex subunit 18)
- MLLT10 (MLLT10 histone lysine methyltransferase DOT1L cofactor)
- MYCL (MYCL proto-oncogene, bHLH transcription factor)
- MZT2B (mitotic spindle organizing protein 2B)
- NCOA2 (nuclear receptor coactivator 2)
- NEDD9 (neural precursor cell expressed, developmentally down-regulated 9)
- NFIB (nuclear factor I B)
- NGLY1 (N-glycanase 1)
- NOL12 (nucleolar protein 12)
- PAX5 (paired box 5)
- PCDHGB5 (protocadherin gamma subfamily B, 5)
- PGF (placental growth factor)
- PPIA (peptidylprolyl isomerase A)
- PSMB2 (proteasome 20S subunit beta 2)
- RAB3IL1 (RAB3A interacting protein like 1)
- RABGAP1 (RAB GTPase activating protein 1)
- REEP1 (receptor accessory protein 1)
- RETN (resistin)
- RNF31 (ring finger protein 31)
- SMARCD3 (SWI/SNF related BAF chromatin remodeling complex subunit D3)
- SMG1 (SMG1 nonsense mediated mRNA decay associated PI3K related kinase)
- SNAPC3 (small nuclear RNA activating complex polypeptide 3)
- SPATA2L (spermatogenesis associated 2 like)
- SPINK5 (serine peptidase inhibitor Kazal type 5)
- SPTAN1 (spectrin alpha, non-erythrocytic 1)
- SRCAP (Snf2 related CREBBP activator protein)
- ST3GAL2 (ST3 beta-galactoside alpha-2,3-sialyltransferase 2)
- STARD3 (StAR related lipid transfer domain containing 3)
- TMT1A (thiol methyltransferase 1A)
- TNFRSF11B (TNF receptor superfamily member 11b)
- TREX1 (three prime repair exonuclease 1)
- TTLL5 (tubulin tyrosine ligase like 5)
- UBE3A (ubiquitin protein ligase E3A)
- UPP1 (uridine phosphorylase 1)
- USP36 (ubiquitin specific peptidase 36)
- VPS13B (vacuolar protein sorting 13 homolog B)
- WDR76 (WD repeat domain 76)
- WFDC2 (WAP four-disulfide core domain 2)
- WIPF1 (WAS/WASL interacting protein family member 1)
- XRCC2 (X-ray repair cross complementing 2)
- ZBTB43 (zinc finger and BTB domain containing 43)
- ZBTB7A (zinc finger and BTB domain containing 7A)
- ZFP36L2 (ZFP36 like 2 zinc finger CCCH-type)
- ZMYND8 (zinc finger MYND-type containing 8)
- ZNF117 (zinc finger protein 117)
- ZNF451 (zinc finger protein 451)
- ZNF652 (zinc finger protein 652)

Decreased expression (97):
- ACTL8 (actin like 8)
- AGPAT3 (1-acylglycerol-3-phosphate O-acyltransferase 3)
- ARSB (arylsulfatase B)
- ASAP1-IT1 (ASAP1 intronic transcript 1)
- ASTE1 (asteroid structure-specific endonuclease 1)
- BEX4 (brain expressed X-linked 4)
- BGLAP (bone gamma-carboxyglutamate protein)
- BICRA (BRD4 interacting chromatin remodeling complex associated protein)
- BRAF (B-Raf proto-oncogene, serine/threonine kinase)
- C1orf216 (chromosome 1 open reading frame 216)
- C1orf35 (chromosome 1 open reading frame 35)
- CABYR (calcium binding tyrosine phosphorylation regulated)
- CAPG (capping actin protein, gelsolin like)
- CCP110 (centriolar coiled-coil protein 110)
- CDK3 (cyclin dependent kinase 3)
- CEMIP (cell migration inducing hyaluronidase 1)
- CERK (ceramide kinase)
- CHST7 (carbohydrate sulfotransferase 7)
- CLN6 (CLN6 transmembrane ER protein)
- CNGB3 (cyclic nucleotide gated channel subunit beta 3)
- CST6 (cystatin E/M)
- DCP1A (decapping mRNA 1A)
- DHX35 (DEAH-box helicase 35)
- DUSP5 (dual specificity phosphatase 5)
- DZANK1 (double zinc ribbon and ankyrin repeat domains 1)
- EDAR (ectodysplasin A receptor)
- ENTPD7 (ectonucleoside triphosphate diphosphohydrolase 7)
- EYA2 (EYA transcriptional coactivator and phosphatase 2)
- FBXL15 (F-box and leucine rich repeat protein 15)
- GASK1B (golgi associated kinase 1B)
- GBP2 (guanylate binding protein 2)
- GDAP2 (ganglioside induced differentiation associated protein 2)
- GTF3C5 (general transcription factor IIIC subunit 5)
- H2AC14 (H2A clustered histone 14)
- H3C2 (H3 clustered histone 2)
- IGBP1 (immunoglobulin binding protein 1)
- IL15RA (interleukin 15 receptor subunit alpha)
- IQCE (IQ motif containing E)
- ISG20 (interferon stimulated exonuclease gene 20)
- KCNK12 (potassium two pore domain channel subfamily K member 12)
- KLK5 (kallikrein related peptidase 5)
- LYPLA2P1 (LYPLA2 pseudogene 1)
- LZTS3 (leucine zipper tumor suppressor family member 3)
- MAB21L4 (mab-21 like 4)
- MCM3 (minichromosome maintenance complex component 3)
- METTL16 (methyltransferase 16, RNA N6-adenosine)
- MFAP2 (microfibril associated protein 2)
- MMACHC (metabolism of cobalamin associated C)
- MMP9 (matrix metallopeptidase 9)
- MRPL52 (mitochondrial ribosomal protein L52)
- MTG1 (mitochondrial ribosome associated GTPase 1)
- NDEL1 (nudE neurodevelopment protein 1 like 1)
- NEK11 (NIMA related kinase 11)
- NOL6 (nucleolar protein 6)
- NPFFR1 (neuropeptide FF receptor 1)
- NPM3 (nucleophosmin/nucleoplasmin 3)
- NR1H3 (nuclear receptor subfamily 1 group H member 3)
- PIGL (phosphatidylinositol glycan anchor biosynthesis class L)
- PLCB3 (phospholipase C beta 3)
- PMCH (pro-melanin concentrating hormone)
- PPT2 (palmitoyl-protein thioesterase 2)
- PRRG2 (proline rich and Gla domain 2)
- RAD51AP1 (RAD51 associated protein 1)
- RBM23 (RNA binding motif protein 23)
- RHPN1-AS1 (RHPN1 antisense RNA 1)
- RNH1 (ribonuclease/angiogenin inhibitor 1)
- ROM1 (retinal outer segment membrane protein 1)
- RPGR (retinitis pigmentosa GTPase regulator)
- SCPEP1 (serine carboxypeptidase 1)
- SEMA4A (semaphorin 4A)
- SERPINF1 (serpin family F member 1)
- SKA1 (spindle and kinetochore associated complex subunit 1)
- SLC12A5 (solute carrier family 12 member 5)
- SLC12A8 (solute carrier family 12 member 8)
- SLC22A5 (solute carrier family 22 member 5)
- SLC25A15 (solute carrier family 25 member 15)
- SLC46A3 (solute carrier family 46 member 3)
- SLC9A1 (solute carrier family 9 member A1)
- SPINK4 (serine peptidase inhibitor Kazal type 4)
- ST6GALNAC2 (ST6 N-acetylgalactosaminide alpha-2,6-sialyltransferase 2)
- STAG3L4 (STAG3 cohesin complex component like 4 (pseudogene))
- SYT17 (synaptotagmin 17)
- TBC1D17 (TBC1 domain family member 17)
- TINF2 (TERF1 interacting nuclear factor 2)
- TNS2 (tensin 2)
- TOP6BL (TOP6B like initiator of meiotic double strand breaks)
- TRABD (TraB domain containing)
- TRPV1 (transient receptor potential cation channel subfamily V member 1)
- TSPYL2 (TSPY like 2)
- TUBA3C (tubulin alpha 3c)
- TUBA3D (tubulin alpha 3d)
- XAB2 (XPA binding protein 2)
- ZC3H3 (zinc finger CCCH-type containing 3)
- ZNF586 (zinc finger protein 586)
- ZNF74 (zinc finger protein 74)
- ZNF747 (zinc finger protein 747)
- ZNF770 (zinc finger protein 770)
